Gene set: Cyclosporin A-70 mg/kg in Corn Oil-Rat-Kidney-0.25d
Species: Rattus norvegicus
Database: Enrichr library DrugMatrix
Set type: genes differentially expressed in rat or human cells and tissues after a compound
Resource: https://ntp.niehs.nih.gov/drugmatrix/

Up-regulated or higher (344):
Abhd14a Abhd14b Abhd17c Acaa1b Acaa2 Acadl Acox1 Acsl4 Acsm2 Acy1 Adora3 Agxt2 Aif1 Akr1a1 Alad Areg Arhgap27 Arhgap8 Arl8a Arpin Aspg Atf3 Atp5f1a Atp5f1c Atp5mc3
Atp5pb Atp5po Bach1 Banf1 Bckdhb Bdh2 Bend5 Bkgd Bmal1 Bola3 Bri3 Bsg Btbd2 Btf3 C18h18orf32 C1h11orf58 C1qbp C5h1orf210 Calml4 Capn15 Cars1 Ccdc12 Cdk20 Ces1c Ces1e
Chac1 Chmp6 Chst10 Cib1 Cideb Clybl Cmbl Cnpy3 Coa5 Col14a1 Comt Copz1 Cotl1 Cox19 Cox7b Cpa1 Cpeb4 Creg1 Crtap Crym Ctf1 Ctsl Cxcl10 Cxhxorf38 Cyb5a
Cyp2e1 Cyp4a8 Dao Dapk1 Ddc Dek Depp1 Dgkg Dhrs1 Dio1 Dpm2 Dpp7 Dpys Dram2 Dusp7 Echdc1 Eci3 Ehd1 Eif2s1 Eif2s2 Eif5 Eln Emc2 Ephx2 Espn
Ethe1 Ezr Faap24 Fahd1 Fam20c Farsb Fbp1 Fcgr3a Fmo1 Fn3k Folr1 Fth1 Fundc1 Fxyd2 G0s2 Gadd45a Gal Galnt11 Gars1 Gclc Gfm1 Glmp Glod5 Glyatl2 Gpx3
Grpel1 Gsr Gsta2 Gstm1 Gsta3 Gstt3 Guk1 Haao Hacl1 Herpud1 Hexa Higd2a Hmga2 Hnmt Hnrnph3 Hoga1 Hpn Hprt1 Hrg Hsbp1 Hspe1 Iah1 Iars1 Id3 Ifrd1 Igfbp3
Igsf11 Immt Inhbe Irak2 Jade1 Jagn1 Jun Kat2b Kcna2 Khk Pnp Kmt2b Krt7 Lactb2 Lamp1 Lamtor1 Lamtor2 Ldhb Ldhd Lmcd1 LOC100912041 LOC120101643 LOC302085 Lrp2 Maf
Mag Manf Map2k5 Map3k12 Med1 Mettl3 Mlycd Mmp2 Mocs1 Mpst Mrpl15 Mrpl17 Mrpl18 Mrps18b Mrps25 Mrps7 Msmo1 Mthfd2 Naxe Ndel1 Ndrg1 Ndufa10l1 Ndufaf3 Ndufaf8 Ndufb7
Nfib Nherf1 Nid2 Nipsnap1 Nit1 Nlgn2 Nme3 Nptxr Nrep Nubp1 Nudt16l1 Numa1 Odc1 Osgin1 Ovca2 Oxa1l Pabir1 Paf1 Pah Papss1 Paxx Pbld1 Pcbp4 Pdrg1 Pdzk1ip1
Pebp1 Pecr Perp Phpt1 Pklr Plac8 Pmp22 Polr2c Popdc2 Ppargc1a Ppp1ca Ppp1cc Prdx2 Prodh2 Prxl2b Psat1 Psmc4 Psmd3 Psmd6 Psme2 Psph Pts Pttg1ip Rab11a Rap1gap
Rarres2 Ren RGD1561181 RGD1564906 Rmdn3 Rnf19a Rnls Rpl10 Rpl10a Rpl21 Rpl32 Rpl39 Rps19 Rps3a Rps6 RT1-Da Samm50 Sars1 Sc5d Scn4a Sdhb Sec11a Sec23b Selenop Sephs1
Sgta Sh3tc2 Shmt2 Slc16a1 Slc17a5 Slc19a1 Slc22a1 Slc22a12 Slc22a18 Slc22a2 Slc25a3 Slc25a33 Slc25a45 Slc29a3 Slc37a4 Slc66a2 Slc6a18 Slc7a7 Slc7a9 Spns1 Sptbn1 Srsf5 Ssb Ssna1 Stmn1
Stmp1 Stradb Sugp2 Sult1c2a Sumo3 Swi5 Tacr1 Taldo1 Tars1 Tceal9 Tent4b Tff3 Thada Thnsl2 Tmcc2 Tmed9 Tmem14c Tmem254 Tmem50a Tmlhe Tnfrsf9 Tnfsf12 Tnip1 Tpcn1 Trappc6a
Tsc22d1 Tspan8 Tst Tubb4b Txn1 Txnip Ube2b Ubqln4 Ufsp2 Upb1 Uso1 Usp3 Vps29 Washc3 Wdr12 Xylb Zfp36 Zfp746

Down-regulated or lower (256):
Mif, Vdac3, Tspan12, Atp6v0b, Umod, Itgb1, Smndc1, Tmem147, Pacc1, Rps10, Cul3, Plpp3, Stard7, Ldha, Hif1a, Selenof, Ltap1, Mal2, Retsat, Mpc1, Htra1, Anxa5, Klk1b3, Pyroxd2, Ankrd13c,
Tmed7, Isyna1, Inmt, Btbd1, Prelid1, Actr10, Wdr77, Timm10, Mgmt, Atp5mc1, Ppp2cb, Ndufa5, Ywhah, Uqcrh, Tceal8, Cpt1a, Grhpr, Cr1l, Emc10, Prdx1, Eps8l2, Sft2d2, Echs1, Zfp36l1, S100a4,
Mpp1, Cltrn, Grn, Sat2, Tm9sf2, Ndufb10, HIAT1, Pfdn5, Tsc22d4, Clcnka, UGT1A6, Tnc, Ybx3, Dab2ip, C1galt1c1, Cby1, Chmp5, Chd8, Ndfip1, Rnf10, Uba2, Cxxc5, Cela1, Ankrd10, Laptm4b,
Cdh1, Atp6ap2, Lamp2, Xpo1, Araf, Pcbp1, Pgcka1, Abca2, Slc30a9, Tmem256, Glod4, Dstn, Aldh6a1, Dnaja2, Smad5, Nat8f3, Hspa8, Anpep, Rab5if, Cd74, Plbd2, Ppp1cb, Ndufb5, Sod2, Atp2b1,
Cnn3, Atp6v1f, Atrx, S100a16, Phb2, Sert1, Rps11, Zfand6, Arl6ip5, Psma4, Chchd3, Cmpk1, Slc38a2, Idh3g, Golga7, Rbp1, Gstp1, Sub1, Cdc50a, Son, Sdcbp, Cs, Nme2, Gc, Spp2,
Esd, Ddi2, S100a13, S100a1, Cisd1, Slc35e3, Nit2, Eif4e, Atp6v1a, Vegfa, Eps8, Rere, Rps20, Slc25a36, Sypl1, Brd3, Zwint, Hadh, Dynll1, Rbbp7, Snx6, Ppp1r1a, Col4a5, Kdelr2, Ldhal1, Ivns1abp,
Spon1, LOC690109, Hao2, Egf, Cryab, Pacsin2, Ankmy2, Arl8b, Adtrp, Slc7a12, Cd48, Tagln2, Tspan3, G3bp2, Dcn, Cstb, Cdo1, Psmb7, Clic2, Atp1b1, Nnt, Eif3g, Sostdc1, Akr7a3, Plod2,
Rfk, Eif2b4, Arf4, Gdi2, Rufy1, Rida, Dnpep, Csde1, Rpsa, Ndufb8, Ermp1, Tmem183a, Defb1, Kiaa1191, Ubl3, Maged2, Glul, Rnasek, Spp1, Wdfy1, Psma5, Cltc, Akr1b1, Mdh2, Calb1,
Kifc1, Plekhb2, Rmi1, Tsen34, Arl2bp, Atp1b3, Dlat, Ptpn23, Tmbim6, Mrfap1, Nudt4, Ndufv2, Slc3a1, Slc25a10, Rpl6, Tmt1a, Slc3a2, Ctsf, Mgp, Cpq, Bzw2, Hsd11b2, Tgoln2, Mier1, Hmgn1,
Anxa1, Igfbp5, Klf9, Apcs, Gabarap, Auh, Tmem204, Smagp, Trappc2, Pck1, Hnrnpk, Cd63, Ugdh, Itm2c, Gbe1, Fhl1, Efr3a, Rab29, Fmo3, Hibadh, Anp32e, Adprs, Ccni, Rbis, Ptgds,
Rnf130, C13h1orf116, Babam2, Mxd4, H1f0
